Organism: Homo sapiens
Source: Harmonizome dataset Carcinogenome Chemical Perturbation Carcinogenicity Signatures
Set type: small molecule perturbation
Association: gene-small molecule perturbation associations by differential expression of gene following small molecule perturbation
Measurement: gene expression by L1000 assay

Increased expression (68):
GSTZ1 ST3GAL5 AMDHD2 PPP1R13B BACE2 STIMATE CASP10 CYCS LPAR2 SIRT3 TLR4 AKT1 EVL IKBKE C2CD2 HERC6 PCDHA2 DNMT3A PRR15L DPF3 CHRM5 E2F2 EBLN2 DYRK3 TAS2R16
FSTL4 PNKP TEX13A CTSL CD101 GSTCD VGLL4 G6PC2 ACTN3 HTR3B SIGLEC9 OR12D3 COLQ HOXD12 ABCC5 OR1G1 PCDHB1 ZNF549 PHKG1 PLSCR1 KRTAP2-3 SNAPC4 LGALS12 ZNF613 ADRB1
CFAP46 CLUL1 ST8SIA4 PAX7 FSD1 GUCY2F PFKFB1 MTNR1A ZP2 PSG11 OTUD7B SLC66A3 DCHS2 TPD52L2 LATS1 SGCA BMP15 DDX42

Decreased expression (17):
SLC7A5, LDHD, CCNB2, HERPUD1, VAT1, UBE3C, TLCD3A, RALA, TM9SF3, RFC2, KDM3A, MAPK13, PKIG, MAP4K4, CLIP2, GPSM2, USP6NL

Gene set: CRCGN012_HEPG2_24H:O17
cyclopentanone oxime 2.57 um perturbation at 24 h in HEPG2 (Carcinogenome)
